Set: Myosin Stability P21 Chromatin-Based GSE133506 1
Species: Mus musculus
Database: Enrichr library RNAseq Automatic GEO Signatures Mouse
Study: GSE133506
Set type: genes differentially expressed between conditions of a GEO RNA-seq study

Up-regulated or higher (249):
Abcc3, Rusc2, Snx15, GM10718, Rin3, Hspb8, Creld1, BC022687, Homer3, Isyna1, Cxcl16, Hagh, Kif1a, Chst12, Pink1, Lpcat2, Cnp, Rsph3b, Foxj1, Gm7666, Tgfb1, Tlx2, Gna11, Gpsm3, Wars1,
H2ac18, Trpv2, Angptl4, Zfpm1, Dok5, Slamf9, Csf1r, Pld4, Ifitm10, Dda1, Polr1g, Tinagl1, Arhgap1, Bex3, Krt18, St14, Dmpk, Myo1f, Ca3, Cd68, Parm1, Tmem254, Lpin3, BC031181, Phospho1,
Ncf2, Cpn1, Slc35f6, Tpm2, GM10800, Gabarapl1, Txnip, Ldaf1, Isoc2a, Pmp22, Gng11, Rnf114, Tmem234, Lrrc24, Limk2, Tmem143, Otud3, Arhgap27, Smim1, Tatdn2, Ptpn6, Disp1, Vapb, Spon2, Sir2l1,
Abt1, Nptx2, Foxs1, Gpx3, Klhl30, Syngr1, Cryab, Stbd1, Inpp5a, Gemin4, Gstm2, Aif1l, Chchd10, Adra2a, Actg2, Rnf19b, Bst2, Uqcc5, Mocos, H2ac19, Itgb4, Ppp1r13l, Tmem86a, Ramp1, Creg1,
Mmd, C1qb, Fcer1g, Plcxd1, Fbxo17, Tagln, Zbtb47, Laptm5, Atp6v1e1, Wsb2, Sco2, Msx2, Maff, Lrrc27, Pstpip1, Ckb, Phldb1, Heyl, Tuft1, Plac9, Hmg20b, Cd40, Trim17, Pxn, Rps4l,
Klc4, Jup, Itgb2, Coro6, Vamp5, Arhgap9, Ppme1, Map6, Mpv17, Slc37a2, Tmc6, Sprr2k, Olfm2, Tmcc2, Ccm2, Psma7, Ebf4, Wdfy4, Adra1b, Lims2, Tmem214, Crct1, Rasl10b, Gdf15, Ctsf,
Cldn4, Cnn1, Coro1a, Csdc2, Actr10, Mrrf, Uchl1, Oplah, Adss1, H1f2, Pdrg1, Phldb3, Ecscr, Gss, Slc38a7, Myrf, Folr1, Des, Sema3b, Myo1c, Gpr39, Lce1g, Stom, Upk3b, Klc3,
Ppp2r5b, Sack1h, Prrg2, Gne, Fstl3, S100a1, Zbtb42, Tmem88, Pnpo, Mmp17, Hmox1, Rusc1, Sirt2, Ttll1, Plcg2, Anxa8, Zcchc17, Cdkn1a, Tecpr1, Rab3ip, Cdh22, Pcp4l1, Plin2, Smpd3, Nherf1,
Pea15a, Adora2b, Efhd2, Rnd1, Id1, Hgs, Plekhb2, Tph1, Upk1b, Tmem9b, Gstm4, Mapre3, Lce1f, Mafk, Msln, Sqstm1, Tmed2b, Tprg1l, Lce1h, Sphk1, C2cd2l, Elk1, Plin3, Eipr1, Trappc6a,
Ripk3, Prr9, Peds1, Tmbim1, NAT6, Tbc1d2, Sardh, Galnt18, Limk1, Slfn2, Slc66a2, Trim16, Prkcz, Llgl2, Vsir, Mgll, Dusp28, Lmcd1, Lmod1, Shroom3, Hcls1, Mrip-ps, Lrrn4, Calcoco1

Down-regulated or lower (250):
Abce1, Acap2, Acp1, Ankrd26, Ankrd28, Anln, Arb2a, Arhgap11a, Aspm, Atad2, Atad5, Atm, Baz1b, Bbx, Bmi1, Brca1, Brix1, Bub1, Bub1b, Cacybp, Casp3, Casp8ap2, Cbx3, Cbx5, Cc2d2a,
Ccne2, Cd109, Cdc27, Cenpc1, Cenpe, Cenpf, Cep192, Cep55, Cep57, Cibar1, Cip2a, Ckap2, Ckap2l, Ckap5, Clspn, Cnot1, Cnot6, Cops2, Cracd, Crk, Csde1, Ctdspl2, Dbf4, Ddias, Ddx3y,
Dek, Depdc1a, Dhx15, Diaph3, Dkc1, Dnaja1, Dock1, Dpy19l4, Dse, Dtl, Dzip3, Ect2, Efcab7, Eif2a, Eif2s3y, Eif3e, Elovl6, Eml4, Emsy, Erdr1x, Eri1, Esco2, Exo1, Ezh2, Fam111a,
Fam171b, Far1, Fbn2, Fbxo5, Fgf7, Fkbp3, Galnt1, Gm28438, Gm6685, Gpsm2, Hat1, Hectd1, Hells, Hmgb1, Hmgb2, Hmgcs1, Hmmr, Hnrnpa1, Hnrnpa2b1, Hnrnpa3, Hnrnph1, Hnrnpr, Hnrnpu, Hspa13, Htatsf1,
Hycc1, Idh1, Idi1, Ift80, Igsf10, Il1r1, Ints2, Ints8, Ireb2, Kif11, Kif14, Kif15, Kif18a, Kif20b, Kif23, Kif2a, Kif4, Klhl9, Lbr, Dld, Lpar1, Lrp8, Lrrcc1, Ltn1, Man2a1,
Mastl, Mbnl1, Mcm4, Mis12, Mki67, Mtrex, Naa15, Naa50, Nae1, Nampt, Nasp, Ncapg, Ncapg2, Ndc80, Nek7, Net1, Nnt, Notch2, Npm1, Nr3c1, Nucks1, Nudcd2, Nuf2, Nup107, Otud4,
Pcdh9, Pclaf, Pcnt, Pdgfra, Pds5a, Pds5b, Pfas, Phf6, Phip, Pitpnm3, Plk4, Pnisr, Pnpt1, Pola1, Ppip5k2, Ppp1cb, Prc1, Prkar2b, Ptcd3, Pten, Ptn, Pwwp2a, Rab23, Rab8b, Rad18,
Rad21, Rbl1, Rbm6, Rest, Rev1, Rhobtb3, Rtf1, Sc5d, Sema3a, Septin7, Set, Setx, Sgo1, Sgo2a, Sh3bgrl, Shcbp1, Shox2, Ska2, Skp2, Slc16a1, Slc30a4, Slc39a10, Slc5a3, Slc71a2, Slk,
Smarca5, Smc1a, Smc2, Smc3, Smc4, Smg1, Socs4, Socs6, Sp3, Spcs3, Spdl1, Srsf1, Srsf10, Stard4, Steep1, Sumo1, Supt16, Suz12, Svep1, Syncrip, Tcea1, Tent2, Polk, Tgfbr3, Thoc1,
Thoc7, Tmpo, Top2a, Top2b, Topbp1, Tpbg, Tra2b, Trpm7, Ttk, Tvp23b, Uqcrb, Usp1, Usp15, Usp24, Vcan, Wdfy1, Wdr3, Wdr43, Xiap, Xpo1, Zfhx4, Zfp146, Zfp326, Zfp994, Zwilch
